CPC006 SNGM 6H-BRD-A36630025-0.35
Homo sapiens, Enrichr library LINCS L1000 Chem Pert

Set type: genes differentially expressed after treatment with a drug or compound
Resource: https://clue.io/

Up-regulated or higher (75):
ACAT2 ADCY2 AFF1 AKAP13 ANK1 ANKRD2 ANO10 APEH APOA1 APOE ARSD ATP6V0E1 ATP6V1E1 BAZ2A BCL6 BFSP2 BID BMP1 BNIP3L CACNA1D CARS1 CCL2 CD4 CGA CNOT3
CNOT8 DDB2 DNAJC24 EHD2 EPS15 EPS8 FGF2 FOXG1 GABBR2 GDF10 GNAZ GNB1L GNL3L GZMH HADHA HEXA HUNK HUS1 HYOU1 ITGB3 ITM2B KCNJ12 KIF18B MAP3K7 MYOZ1
NPBWR2 NPRL3 NR0B1 NR0B2 NR1H2 NR2F6 OLFML2B P2RY2 P4HTM PMP22 PMS2P5 PNLIPRP2 PREPL PTPRJ PYY RARB ST3GAL6 STAT3 THRA TNFRSF11B TRIB1 UBE2C UBQLN2 WASHC3 ZWINT

Down-regulated or lower (108):
ACO2, IKBKE, CCDC33, CAPRIN1, SMYD3, BRF2, ZNF79, CEP131, PRKCD, PRKAR1B, RITA1, SOX11, CD28, DTNB, ZNHIT2, NQO2, PTPN13, ENSA, CNTNAP2, ZNF10, WASHC4, OTUB1, NPEPL1, SPAG7, DOK4,
COPE, ADCY2, CACNG4, ANKRD10, KNOP1, GABRR2, CDK5R1, CHRNA9, ATG2A, FUBP1, ARFIP2, ALDH7A1, EGR1, MIA2, ARHGAP35, EFHD1, CLU, ARMH3, AKR1A1, CAPN9, IL4R, ATP5MJ, ADAMTS7, GIT2, AKIRIN2-AS1,
RPA1, ACVRL1, KIF2C, CAMK2B, CACNG5, IMPG1, IQCC, CDH4, CPPED1, FFAR2, PPARG, HSPB1, CAPNS1, DPY19L2P2, PCBD1, CALU, LARP1, CEP85, MBOAT7, COL19A1, ABCD3, ILK, KAT6A, HBB, ALDH4A1,
RUVBL1, PPP1R14B, CDKN1C, LRP10, GET1, SYNGR3, CREB1, FTSJ1, SLC37A4, DAXX, RREB1, ACOX1, PPID, EIF2B3, ASF1B, REEP4, GSTZ1, CLN8, CEP68, CACNB1, ARHGAP1, ESRRA, ABI2, MYO10, ALPG,
CKLF, CDK5, ARL2BP, CBX8, CSGALNACT2, DHFR, LAGE3, PKLR
